TNP-470
Homo sapiens, Harmonizome dataset DeepCoverMOA Drug Mechanisms of Action

Link: https://pubchem.ncbi.nlm.nih.gov/compound/369976
Set type: drug perturbation
Association: gene-small molecule associations by differential expression of gene following small molecule perturbation
Measurement: protein expression by mass spectrometry

High expression (100):
SEMG2, HMOX1, ACTB, FTL, PIP, PWWP2B, CYP4F11, CFAP298, CDKN1A, PPP4R4, IFRD1, ENO1, ISG20, ITM2C, SRXN1, SBSN, ADM, ITM2B, ECM1, GDF15, AZGP1, ABHD4, TSPYL2, GCLC, GCLM,
ALAS1, TDG, CCNDBP1, MAP2, RBIS, ANKRD18B, FTH1, FOSL2, MYH15, ZC3HAV1, CBR3, CYP4F22, MDM2, RNASEL, BCL9L, TGFB1, CCNE1, KBTBD8, DNAJB4, HBA1, CLU, SESN2, PHF1, ABCB6, PSAP,
ZNF593, HGFAC, YPEL5, TP53, HYKK, HMCN1, KIAA1217, BPGM, CCND3, F5, PTEN, CPEB4, NOSIP, NQO1, SLC7A6OS, ZNF616, TXNRD1, SOD1, CDKN1B, RND3, GCH1, SERPINE1, ACTR8, CBR1, GLRX,
HSPA1A, OTUD5, EIF1AD, CLK1, HLA-E, CHPF2, PTRHD1, SLC7A11, NF1, GNL2, ME1, FAS, RBMS1, MGST1, GSTA1, PLEKHG1, PCYT1A, EPDR1, UPP1, AP1S2, TXNL1, UGDH, ZNF581, IRF7, TTC17

Low expression (100):
PRAME VGF NPHP3 C12orf60 TTLL4 SARDH SETD9 WWC3 GATA6 CDCA4 SH3YL1 TMEM132A LIX1L ESPN PCLAF HOXB9 DDN DPH6 SBNO2 ADAMTS7 HMGCR RTTN RBP7 BCAM UNC13D
FAM241B CYP51A1 EGFL7 BAHCC1 ERN1 MAP2K5 CEP72 ACTL8 SARS1 NPNT PEG10 DIAPH3 C1orf226 SCARA3 KMT2B BRIP1 CCHCR1 HAPLN3 SIGIRR KIF18B TBC1D31 FZD1 KCNK5 GALNS OMA1
WEE1 SMARCD3 WNT16 DONSON ATP8B1 ZNF428 MLXIPL TMEM200A CHPF PCBP4 PRR11 PPP1R35 NTHL1 BCORL1 SEMA3A CASP2 REEP1 FANCG GEN1 ZNF770 FANCA ZFHX4 FOXM1 DDX11 COL13A1
ARG2 ARSG RNF141 ALG3 ODAD2 LTBP4 TRIM7 GREB1 KMT5A COL6A1 ZMYM3 JUN AOC1 PRSS8 VIM PAQR4 SCD IFITM3 ZBED2 THSD4 SNTB1 DPYD F3 COL18A1 FANCI
